Organism: Homo sapiens
Source: Harmonizome dataset LINCS L1000 CMAP Signatures of Differentially Expressed Genes for Small Molecules
Set type: small molecule perturbation
Association: gene-small molecule associations by differential expression of gene following small molecule perturbation
Measurement: gene expression by L1000 assay

Increased expression (46):
LILRB2 EIF5 GLUL HERPUD1 SCGB1D2 CXCL9 INSIG1 TLR4 PLAAT3 ALDH1A1 GOLGA8A GOLGA8B SCD RELN MSX1 MTSS1 COL3A1 SLC11A2 AKR1C3 SCGB2A2 SLC38A2 CLIC3 1060P11.3 SLC16A7 FABP4
VCAN FLRT2 LRP4 CMAHP XBP1 CD36 MTA1 TFPI EGFR CEBPB DMD TRAT1 AQP3 GALNT6 CRIM1 PLCB1 PIK3C2B ACSL5 HSD17B11 CDKN1A MUC5B

Decreased expression (25):
- ALOX15B (arachidonate 15-lipoxygenase type B)
- ALOX5AP (arachidonate 5-lipoxygenase activating protein)
- AREG (amphiregulin)
- ARHGDIB (Rho GDP dissociation inhibitor beta)
- ATM (ATM serine/threonine kinase)
- BAX (BCL2 associated X, apoptosis regulator)
- BLNK (B cell linker)
- CD9 (CD9 molecule)
- EPN2 (epsin 2)
- FABP5 (fatty acid binding protein 5)
- HERC5 (HECT and RLD domain containing E3 ubiquitin protein ligase 5)
- IGF2BP3 (insulin like growth factor 2 mRNA binding protein 3)
- IGSF3 (immunoglobulin superfamily member 3)
- LAPTM5 (lysosomal protein transmembrane 5)
- MEIS2 (Meis homeobox 2)
- MXRA7 (matrix remodeling associated 7)
- NBL1 (NBL1, DAN family BMP antagonist)
- NPY (neuropeptide Y)
- PALLD (palladin, cytoskeletal associated protein)
- SOCS2 (suppressor of cytokine signaling 2)
- TCF21 (transcription factor 21)
- TFAP2A (transcription factor AP-2 alpha)
- TMEM158 (transmembrane protein 158)
- TRPM4 (transient receptor potential cation channel subfamily M member 4)
- ZNF652 (zinc finger protein 652)

Gene list: BRD-K46692335_-666_HA1E_6.0_h_10.0_um
